Gene list: GSE247764_5_v_2_nell2_mouse
Species: Mus musculus (genes given as human orthologs)
Database: Harmonizome dataset RummaGEO Gene Perturbation Signatures
Description: caput uod wild type epididymis age 12 week old unilateral orchidectomy (ipsilateral) vs caput nell2 ko / epididymis age 14 week old (RummaGEO, )
Study: GSE247764
Link: https://rummageo.com/term-search?q=GSE247764
Set type: gene perturbation
Association: gene-gene perturbation associations by differential expression of genes across RNA-seq samples from NCBI GEO
Measurement: gene expression by RNA-seq

Increased expression (725):
ABAT, ABR, ABRACL, ACACA, ACOT13, ACSBG2, ACSS3, ACTL7A, ACTL9, ACTR3B, ACTRT2, ACVR1, ADAD1, ADAM2, ADAM32, ADAMTS9, ADAR, ADCY10, ADD3, ADRA1B, AFAP1L2, AFF4, AHI1, AKAP3, AKAP4,
ALDOA, ALDOC, ANKAR, ANKDD1A, ANKEF1, ANKRD23, ANKRD27, ANKRD31, ANKRD6, ANO1, ANO10, ANXA13, ANXA6, AP2A1, AP2B1, APOBEC4, APOBR, ARHGAP11A, ARHGAP21, ARHGEF10L, ARHGEF5, ARL8A, ARMC10, ARMC8, ARRDC5,
ASAP2, ASB17, ATF3, ATF7, ATP11A, ATP1A4, ATP2B1, ATP2B4, ATP4A, ATP6V0E2, ATP8B3, ATR, ATXN2, AZIN2, BAG2, BAMBI, BCL2L14, BEX2, BHLHE41, BMP1, BMS1, BORA, BPIFC, BROX, BRSK2,
BSN, BTBD10, BTG3, C10orf62, C12orf42, C12orf71, C16orf86, C16orf95, C17orf107, C18orf54, C1orf141, C1orf94, C21orf140, C3orf22, C4orf36, C5orf34, C6orf118, C9orf152, CA12, CABP5, CABS1, CABYR, CACNA1A, CACNA2D3, CAGE1,
CAMKK1, CAMKK2, CAPN2, CARMIL1, CATSPERT, CBY2, CC2D2A, CCDC136, CCDC175, CCDC179, CCDC188, CCDC54, CCDC82, CCER1, CCN2, CCNA1, CCNK, CD52, CDC40, CDH17, CDHR5, CDK20, CDKN1C, CDRT4, CDYL,
CELF2, CENPE, CEP120, CEP15, CEP43, CEP70, CEP85, CETN1, CFAP161, CFAP20DC, CFI, CHD9, CHFR, CHL1, CHRDL2, CILP, CIMIP2A, CIMIP3, CKB, CLCN3, CLGN, CLMN, CLTC, CMC4, CMTM1,
CMTM2, CNBD1, CNDP2, CNKSR2, CNTN3, COPA, CORO2B, COX8C, CPA5, CPEB2, CPEB4, CPNE8-AS1, CPT1C, CRAMP1, CREG1, CRISP2, CRYBG1, CRYL1, CSNK2A2IP, CTNND1, CTPS2, CTSL, CUL4A, CUL9, CUX1,
CX3CL1, CXorf65, CYLC1, CYP27B1, CYP51A1, DAB2, DCP1A, DCTN3, DDHD1, DDX20, DDX4, DEGS1, DGKE, DHX29, DISP3, DNAH8, DNAJB8, DNAJC5G, DNMT1, DOCK7, DOP1B, DRD4, DSCAML1, DUSP11, DYSF,
ECHDC2, ECM1, EFHD2, EHHADH, EIF3A, EIF3F, EIF3J, ELAPOR1, ELFN1, ELK3, EML6, ENAH, ENC1, ENPP5, ENTPD2, ENTREP2, EPAS1, EPHB3, EPRS1, ERC2, ERCC6, ESRRB, ESYT3, ETV3L, ETV6,
EVI5, EVL, EXOC1, EZR, FAM227B, FANCA, FANCI, FAR1, FBXL13, FBXO44, FEV, FGFBP1, FGFR3, FGGY, FNBP1, FNBP1L, FNDC1, FNIP1, FOCAD, FOLR1, FOSL2, FREM3, FRMD4A, FRS2, FSCN3,
FSD1L, GAD1, GALK2, GALNT3, GAPDH, GAPDHS, GARIN1A, GARS1, GCNT1, GDPD4, GFPT2, GGCT, GGH, GIT1, GLDN, GM2A, GNAI3, GNG2, GPA33, GPD2, GPNMB, GPR137B, GPR157, GRHL1, GRIP1,
GSG1, GSTO1, GTF3A, GTSF1L, H1-7, H2AP, HAUS4, HDAC3, HDAC7, HDGFL1, HIP1R, HJURP, HK2, HMGB4, HMGN2, HNRNPU, HNRNPUL2, HOXA10, HOXB5, HSF2, HSP90AB1, HSPA8, HSPB9, IARS1, IARS2,
IFT172, IL17RB, INKA2, INO80, INO80C, INSIG1, INTS4, IPO8, IQCF1, IQCF5, IQGAP1, IQSEC1, IRF7, IRGC, IRS2, ISOC2, ITGA11, JPH1, KCNA1, KCNH2, KCNH4, KCTD19, KIF21B, KIF2B, KIF2C,
KIRREL3, KLF4, KLHL10, KLHL34, KLHL40, KPNA2, KRT19, LARP1, LBP, LCN12, LDHA, LDHAL6B, LDHC, LEAP2, LELP1, LHPP, LHX8, LITAFD, LKAAEAR1, LRIF1, LRIG1, LRPPRC, LRRC74A, LRRC8B, LRRC9,
LRRD1, LRWD1, LY6D, LY6G5B, LY6G6C, LYPD4, LYZL6, MAEL, MANSC1, MAP1B, MAP2K5-DT, MAP4K3, MAPK6, MAPT, MARCHF11, MAT2A, MBNL2, MCM6, MCOLN3, MDGA1, MEF2D, MELTF, MGST1, MGST3, MICAL2,
MIF, MINDY2, MLH1, MMP14, MORN3, MRI1, MROH2B, MRS2, MS4A10, MS4A13, MS4A5, MSL3, MT3, MTA3, MTMR10, MTRR, MTUS1, MUC2, MYCN, MYEF2, MYH10, MYH13, MYL10, MYO1D, MYO5B,
MYO6, MYO7A, MYOF, MYOZ2, MZT1, NAALADL2, NAP1L1, NAPB, NDFIP2, NDUFA12, NEDD4L, NEDD9, NFASC, NFIX, NID2, NIPAL4, NLRP10, NLRP14, NME8, NOCT, NOL4L, NOPCHAP1, NR2C1, NR4A1, NRAS,
NRG3, NRIP2, NRN1L, NSF, NT5C1B, NTSR2, NUDT19, NUP88, NUTM1, NXNL2, OAZ3, ODF1, ODF2, OGDH, OLFML2A, OOSP1, OPLAH, OR8I2, OSBP, OSBPL5, OXCT1, OXCT2, PADI2, PAPOLA, PAPOLB,
PAQR5, PARM1, PBXIP1, PCDH1, PDCL2, PDE7A, PDE7B, PGAM1, PHRF1, PIAS1, PIGM, PIGQ, PIK3C2A, PIK3C2G, PIK3CB, PIM1, PINK1, PIP4P2, PIRT, PKD1L1, PKM, PLA2G4F, PLAAT5, PLCD1, PLCD3,
PLCZ1, PLEKHA6, PLEKHG7, PLEKHH1, PLK3, PLP2, PLTP, PLXNA2, PMFBP1, PMM2, POM121L12, POM121L2, POP1, POSTN, PPAT, PPEF1, PPM1D, PPP1R15A, PPP1R3E, PREX1, PREX2, PRKAA2, PRM1, PRM2, PRMT5,
PROM1, PRPS1L1, PRR30, PSD2, PSD4, PSMB2, PSME4, PTAR1, PTTG1, PYURF, QRICH2, RAB11FIP3, RAB6B, RALGAPA1, RASL11B, RASSF8, REC8, RENBP, REST, RHOBTB3, RIGI, RIPOR1, RNASE13, RNASEH2C, RNPS1,
RPL21, RPL29, RPLP0, RPRML, RPS18, RPS27A, RPS7, RPSA, RRAGC, RREB1, RTL6, RTRAF, RUNX1, RYR3, S100A1, S1PR3, SAP130, SART1, SATL1, SBF2, SBSN, SC5D, SCG5, SCP2D1, SCRT1,
SCT, SCYL2, SEC31A, SEMA5B, SFI1, SFXN2, SFXN3, SH3BGRL3, SHCBP1L, SLC15A1, SLC16A10, SLC16A8, SLC19A2, SLC22A16, SLC25A13, SLC25A30, SLC30A3, SLC38A5, SLC6A18, SLC7A2, SLC7A7, SLC9C1, SLIT3, SMCO2, SMCP,
SMIM17, SMIM24, SMIM47, SMTNL2, SNRNP200, SNRPF, SNX10, SORD, SPATA18, SPATA19, SPATA20, SPATA21, SPATA32, SPATA4, SPATA6, SPATC1, SPATC1L, SPDEF, SPEM1, SPEM2, SPESP1, SPMAP2, SPMIP10, SPMIP5, SPZ1,
ST6GALNAC2, STAR, STARD6, STAT3, STAT5A, STPG3, STPG4, STRA6, STYXL1, STYXL2, SVIL, SYCE1, SYNM, TAF4, TBC1D21, TCEANC2, TCFL5, TCP11, TDG, TDRD6, TEX13A, TEX35, TEX50, TEX53, TEX55,
TFAP2C, TFE3, TFRC, TGFB1, THOC1, TIMP1, TJP2, TKTL2, TM7SF3, TM9SF4, TMC7, TMC8, TMCO5A, TMDD1, TMEM150C, TMEM169, TMEM229B, TMEM239, TMEM247, TMEM253, TMEM270, TMEM42, TMEM63B, TMOD1, TMSB10,
TNP1, TNP2, TNPO1, TNS3, TOB2, TOPBP1, TOPORS, TP53INP2, TPM3, TPM4, TPMT, TPPP2, TPR, TRA2A, TRIM2, TRIP12, TRMT61A, TRMT9B, TRNP1, TSC2, TSC22D4, TSKS, TSPAN1, TSSK2, TSSK3,
TTBK2, TTC24, TTLL10, TUBGCP3, TUBGCP6, TXNDC8, TXNRD3, UBA6, UBAP2L, UBL4B, UBQLNL, UBTD1, UCHL1, UCHL5, UPK1B, USP18, USP2, USP25, USP35, UTP20, VAT1L, VEGFA, VILL, VPS11, VPS13A,
VPS35L, WASHC2C, WDR64, WEE2, WFDC11, WFDC3, WFDC9, WHR1, WHRN, WRN, WWOX, XRCC6, YBX2, YTHDF3, ZBTB35, ZBTB37, ZC3H11D, ZCCHC9, ZDHHC13, ZMIZ1, ZNF395, ZNF436, ZNF454, ZNFX1, ZNRF4

Decreased expression (807):
ABCA1, ABCA4, ABCB5, ABCB7, ABCD2, ABCG1, ACAA1, ACACB, ACKR4, ACOT8, ACOT9, ACP3, ACP5, ACSL3, ACSM3, ACSS1, ACTC1, ADAM28, ADAM7, ADCY7, ADH1C, ADH7, ADIPOQ, ADM, ADORA1,
ADORA2A, AGMAT, AGPAT1, AGPAT2, AJAP1, AKIRIN2, AKR1A1, AKT2, ALAD, ALDH7A1, ALDH9A1, ALOX5AP, AMIGO2, ANGPTL1, ANK2, ANKRD42-DT, ANKS1B, ANXA5, AOPEP, AP1S1, APMAP, APOE, ARHGAP22, ARHGAP33, ARHGAP4,
ARHGAP45, ARHGDIB, ARIH2, ARL16, ARMCX2, ARRB2, ARRDC2, ASB13, ASB16, ASIP, ASPN, ASS1, ATF2, ATF6, ATF6B, ATG4A, ATP12A, ATP13A4, ATP1B1, ATP8B1, ATP8B2, ATP9A, ATRNL1, ATXN7L3B, AUH,
AURKAIP1, B3GNT7, BACE2, BAG1, BAIAP3, BCAM, BCKDHB, BCL2L13, BLVRB, BMP4, BMP6, BPI, BSG, C14orf180, C16orf54, C1QTNF7, C3AR1, C8orf48, C9orf78, CA11, CA3, CA5B, CA6, CACNA1D, CACNG4,
CADPS2, CALR, CANX, CAPN1, CARD9, CARHSP1, CASR, CAVIN2, CCDC194, CCDC80, CCDC89, CCL21, CCN3, CCR2, CCR3, CD151, CD200, CD22, CD53, CD74, CD79B, CDC16, CDC23, CDC42EP3, CDH11,
CDH13, CDH6, CDK14, CDS1, CDX2, CEBPA, CEMIP, CERS3, CERS4, CFAP298, CFD, CHMP5, CHPF, CHST10, CIB2, CLCN5, CLDN16, CLDN5, CLEC12A, CLEC14A, CLEC7A, CLIC3, CLIC5, CLIC6, CMA1,
CMAS, CMTM7, CNMD, CNPY3, COA3, COA4, COL18A1, COL6A2, COL6A5, COQ5, CORO1A, COX6C, CPA3, CPQ, CPXM2, CREB3L2, CREB3L3, CREBRF, CRELD2, CRIM1, CRK, CSF1R, CSK, CTDSP1, CTH,
CTSA, CTSB, CTSE, CTSK, CTSZ, CUZD1, CXCL16, CYB5A, CYB5D2, CYB5R1, CYBB, CYP20A1, CYTH4, DACH1, DBI, DCPS, DDN, DDOST, DEFB113, DEFB124, DEFB128, DENND2D, DERL3, DGKI, DHCR7,
DHRS3, DHRS9, DKK2, DKK3, DLG3, DLK1, DNAJB5, DNAJC10, DNAJC3, DNASE1L2, DNASE2, DOC2B, DOCK8, DPP7, DPT, DUSP5, DYNC2I2, E2F2, ECE1, ECH1, ECHDC3, ECM2, ECRG4, EDDM3B, EDEM2,
ELAVL2, ELL2, ELOVL1, ELOVL4, EMID1, ENDOV, EPB41L4B, EPCIP, EPPIN, EPYC, ERAP1, ERBB4, ERG28, ERGIC3, ERLEC1, ERO1B, ETS1, EVA1B, EXO5, EXT2, F11R, F2R, FADS1, FAH, FAM163B,
FAM171A2, FAM180A, FAM20C, FAM220A, FAM89B, FANCD2, FCGBP, FCMR, FGA, FGF11, FHL2, FIBIN, FKBP10, FKBP11, FLT3, FMNL3, FMO2, FNTA, FOLH1, FOLR2, FREM1, FRK, FSD2, FST, FTHL17,
FUCA1, FUCA2, FXYD5, FXYD6, GABARAPL1, GABRA3, GALNT11, GALNT14, GALNT2, GAS6, GATM, GCSH, GDAP2, GDE1, GDF10, GEMIN7, GFPT1, GINS4, GJB6, GLIPR2, GLO1, GLRX, GLT8D2, GMCL1, GNAT2,
GNPTG, GNS, GOLGA7, GOLIM4, GOLM1, GOLT1B, GOSR2, GPC6, GPM6A, GPN1, GPR108, GPR160, GPR18, GPR45, GPRC5C, GPX8, GRAMD2B, GREM1, GRK6, GSTZ1, GUCY1B1, GYPC, H2AZ2, HACD3, HACD4,
HAPLN3, HARBI1, HDDC3, HDHD3, HECTD2, HEXA, HEYL, HLA-DMB, HLA-DQA1, HM13, HNF4G, HPN, HSP90B1, HSPA13, HSPB7, HSPH1, HYAL2, HYAL3, IAPP, ICOSLG, ID4, IFNAR2, IFNGR1, IFT46, IL10RB,
IL17RC, IL1B, IL1R1, IL33R, ILF2, ILRUN, IMP3, INTS11, IRF8, ITGB1, ITGB2, ITIH3, ITIH5, ITM2C, JMJD8, KANK1, KCNE3, KCNF1, KCNG4, KCNJ5, KCNQ1, KCTD10, KCTD12, KCTD15, KDM5B,
KIAA0930, KIAA1191, KIAA1549L, KIF13A, KLF13, KLHL26, KLHL38, KLHL5, KRT14, KRT15, KRT7, KRT78, KYAT3, LAMP5, LBH, LBX2, LCN10, LCN8, LDHD, LEF1, LEPR, LGALS3, LGALSL, LGR4, LHFPL1,
LIPT2, LITAF, LMAN1, LOC728392, LPIN3, LRAT, LRATD1, LRPAP1, LRRC51, LRRN1, LSM10, LUM, LURAP1L, LY86, LYN, LYPLAL1, LYRM7, LYVE1, MACROD1, MAFB, MAGT1, MAN1B1, MAN1C1, MAPK13, MAPK14,
MAPKAP1, MARCHF8, MARF1, MARVELD1, MBTPS1, MDFIC, MED21, MED28, MEOX1, MESD, MFSD6L, MGAT1, MGAT2, MGAT5, MGP, MLLT1, MLLT6, MMD, MMP2, MMP23B, MMP9, MMRN1, MORN4, MPHOSPH10, MPPE1,
MPZL2, MRAP2, MRC1, MRGPRF, MRO, MRPL12, MSRB3, MTARC2, MTCH1, MTFP1, MTMR9, MUSTN1, MXRA8, MYADML2, MYCL, MYOC, MYORG, MYT1L, NANOS3, NAPRT, NAXE, NBL1, NCOA7, NDN, NDUFS2,
NEBL, NEK8, NELFB, NELL2, NEURL1, NFAM1, NIPAL3, NKD1, NLRP3, NOD2, NOL6, NPR1, NR1H3, NT5C3B, NTMT2, NTN4, NUDT4, NUDT9, NUPR1, OBP2B, OBSCN, ODAPH, OGFOD3, OLFM1, OPTN,
OSTN, OTOF, OVGP1, OXTR, P2RX2, P2RY6, P3H3, P3H4, PACSIN3, PADI1, PADI3, PAQR7, PARP16, PARP3, PCBD1, PCDH10, PCDH19, PCDHA10, PCED1B, PCSK6, PDE8A, PDIA3, PDIA4, PDIA6, PDZD11,
PDZD2, PDZK1IP1, PEAR1, PEPD, PGAP4, PGGHG, PGM2L1, PHACTR2, PHF23, PHF6, PIANP, PIGT, PIP5K1B, PKP4, PLA2G4C, PLAU, PLEK2, PLEKHB1, PLEKHO1, PLEKHO2, PLEKHS1, PLN, PLOD3, PLPP2, PLVAP,
PLXNB2, PM20D1, PODN, POLB, POLR1H, POMK, POU6F1, PPIB, PPM1L, PPP1R16B, PPP1R2, PPP1R3C, PPP1R9B, PPP2R3A, PPP6R1, PRDM16, PRKAG1, PRKD1, PRKRA, PRLR, PRNP, PROX1, PRRG1, PRSS36, PRXL2A,
PSEN1, PTGES, PTH1R, PTK7, PTPN22, PTPRS, PTX4, PVALB, PWWP3B, PYCR2, PYGB, RAB29, RAB3IL1, RAB8A, RABL6, RAPGEF5, RARG, RARRES2, RASAL3, RASSF3, RBBP9, RBFOX1, RBL2, RCN3, RCSD1,
RELN, RERGL, RHBDF2, RILPL1, RIPK4, RMDN1, RNASE1, RNASE4, RNASEL, RNF181, RNF182, RNF183, RNF186, RNF220, RNF223, RNF4, RNF7, ROGDI, RPAP3, RPH3AL, RPN1, RPN2, RSAD2, RTKN2, RTN4RL1,
RUNX2, RXRA, RYR1, SACK1G, SALL2, SALL4, SARDH, SCARB1, SCLY, SCN2B, SCTR, SDC3, SDC4, SDCBP2, SDF2L1, SDHAF1, SEC22B, SEC23B, SELENOP, SELENOS, SELENOW, SEMA3B, SEPTIN11, SERP1, SERPINF1,
SERTM2, SFRP1, SFT2D3, SGMS1, SGMS2, SGSH, SGSM2, SH2D6, SIRPA, SLC17A5, SLC1A1, SLC1A3, SLC25A21, SLC25A29, SLC26A2, SLC26A3, SLC27A2, SLC27A4, SLC2A6, SLC35A1, SLC35E2B, SLC35F2, SLC35H1, SLC38A10, SLC38A8,
SLC46A2, SLC9A6, SLCO2A1, SLCO4C1, SLN, SMAGP, SMARCD3, SMIM12, SMIM19, SMIM3, SMIM41, SMO, SMOC2, SMPD1, SNCAIP, SNX21, SOCS5, SOWAHB, SPINK8, SPSB2, SRD5A2, SRGN, SRPRA, SSBP2, SSTR2,
ST3GAL2, ST6GALNAC4, ST6GALNAC6, ST8SIA4, STAB2, STAP1, STARD10, STARD5, STC1, STING1, STMN1, STXBP6, SULT1A1, SUMO3, SUSD4, SVOPL, SYN2, SYNGR3, SYNPR, SYTL1, TAPBP, TBC1D16, TBC1D2B, TC2N, TCIM,
TEAD2, TENM1, TENM4, TEP1, TEX264, TG, TGFB3, TGFBR2, TIMMDC1, TINAGL1, TIPE3, TLN2, TLR5, TLR6, TM9SF1, TMCO1, TMED1, TMED2, TMED3, TMED6, TMEM106C, TMEM123, TMEM150A, TMEM184A, TMEM213,
TMEM221, TMEM248, TMEM276, TMEM59, TMEM87A, TMIE, TMPRSS3, TNFRSF19, TNFRSF1B, TNFRSF21, TOR3A, TP53I11, TPD52, TRAPPC2L, TRH, TRIP10, TSPAN14, TSPAN3, TSPAN31, TSPAN5, TSPYL1, TTC38, TTC7A, TTYH2, TUBB,
TXNDC5, TYRO3, TYROBP, UBIAD1, UBL4A, UGDH, UGT3A1, UHRF1, UHRF2, USP50, VASP, VIM, VMAC, VPS28, VSIR, WAS, WASF2, WDR5B, WNT2, WNT9A, WT1, XBP1, YBEY, YME1L1, ZBTB4,
ZDHHC18, ZDHHC20, ZDHHC7, ZFP36L1, ZKSCAN1, ZMPSTE24, ZNF32
